Gene set: CRCGN017_MCF10A.TP53.M_24H:G05
Species: Homo sapiens
Database: Harmonizome dataset Carcinogenome Chemical Perturbation Carcinogenicity Signatures
Description: 1,1-dichloroethane 32.48 um perturbation at 24 h in MCF10A.TP53.M (Carcinogenome)
Set type: small molecule perturbation
Association: gene-small molecule perturbation associations by differential expression of gene following small molecule perturbation
Measurement: gene expression by L1000 assay

Increased expression (8):
- ST3GAL5 (ST3 beta-galactoside alpha-2,3-sialyltransferase 5)
- KIF5C (kinesin family member 5C)
- DNAJB2 (DnaJ heat shock protein family (Hsp40) member B2)
- WFS1 (wolframin ER transmembrane glycoprotein)
- AXIN1 (axin 1)
- AGR2 (anterior gradient 2, protein disulphide isomerase family member)
- ACAA1 (acetyl-CoA acyltransferase 1)
- IGFBP3 (insulin like growth factor binding protein 3)

Decreased expression (21):
RNF167 PSMB8 HSPA8 NUP93 HMG20B C2CD5 SCYL3 PCNA BASP1 IDH3B KIF20A RNF44 ZNF646 MATK NGRN RCE1 FKBP6 CHD9NB ASAP2 ETV4 UNC93B1
